# CRCGN013_HEPG2_24H:B23

Organism: Homo sapiens
Source: Harmonizome dataset Carcinogenome Chemical Perturbation Carcinogenicity Signatures
Set type: small molecule perturbation
Association: gene-small molecule perturbation associations by differential expression of gene following small molecule perturbation
Measurement: gene expression by L1000 assay

caffeine 2.52 um perturbation at 24 h in HEPG2 (Carcinogenome)

Increased expression (27):
- STK10 (serine/threonine kinase 10)
- PNKP (polynucleotide kinase 3'-phosphatase)
- PPP1R13B (protein phosphatase 1 regulatory subunit 13B)
- MSRA (methionine sulfoxide reductase A)
- GATA3 (GATA binding protein 3)
- CHN1 (chimerin 1)
- TREM1 (triggering receptor expressed on myeloid cells 1)
- SFTPB (surfactant protein B)
- EVL (Enah/Vasp-like)
- HLA-DRA (major histocompatibility complex, class II, DR alpha)
- LCN2 (lipocalin 2)
- GSTZ1 (glutathione S-transferase zeta 1)
- PMM2 (phosphomannomutase 2)
- TBP (TATA-box binding protein)
- DCUN1D4 (defective in cullin neddylation 1 domain containing 4)
- SSBP2 (single stranded DNA binding protein 2)
- CRTAP (cartilage associated protein)
- ADAT1 (adenosine deaminase tRNA specific 1)
- MTNAP1 (mitochondrial nucleoid associated protein 1)
- UFM1 (ubiquitin fold modifier 1)
- WDR19 (WD repeat domain 19)
- CCL4 (C-C motif chemokine ligand 4)
- TIMM17B (translocase of inner mitochondrial membrane 17B)
- GZMH (granzyme H)
- KLRG1 (killer cell lectin like receptor G1)
- MAST2 (microtubule associated serine/threonine kinase 2)
- CEP97 (centrosomal protein 97)

Decreased expression (21):
TLCD3A, OXA1L, NUP93, SLC7A5, GDF15, LDHD, IARS2, CNDP2, SLC5A6, NT5DC2, PCNA, CDC20, CCNB1, ST6GALNAC2, ZNF274, EGF, TCTA, SUPV3L1, PRPF4, LSM5, BEST1
